# CI-966

Organism: Homo sapiens
Source: Enrichr library LINCS L1000 Chem Pert Consensus Sigs
Set type: genes differentially expressed after treatment with a drug or compound
Resource: https://maayanlab.cloud/sigcom-lincs/#/Download

Up-regulated or higher (247):
PECR, SPRR3, PRPF4, TCTN2, CEACAM7, SLC4A4, FAM162A, MRPS7, GATM, NDN, UGT2B15, IER3IP1, LTB, PXDN, TERT, TGIF1, DDX21, IFRD2, SCG5, RAB13, SELENOW, SCD5, DACH1, MMD, ALDH3B2,
SPRY2, MRPL58, DLD, GPX2, UBL3, SULT1B1, SNRPB, CD3D, TSPAN7, ARPC5L, LMO2, HIGD1A, NDUFA1, TMEM45A, KRT13, PKIA, CD200, STOM, KCNJ15, PRMT1, GJA1, BCL2A1, GAD1, HOXB7, SPOCK2,
FDX1, SLC12A2, NRGN, IL17RB, TF, ELF3, CMC2, AQP3, PPIF, BAALC, NANS, ACOX1, ABCB1, CYP2J2, JPT1, PSMD10, APMAP, CD69, KDM3A, LRP4, ACADM, ICAM2, TPM4, ID4, BDH2,
NRIP3, PGAM1, POU4F1, GCA, HMMR, GPM6B, LAPTM5, GOT1, MAP2K6, PLBD1, PASK, GRIA2, MMP9, GPR137B, S100P, GINS1, SPINK5, S100A7, ID1, SPON1, HBB, BCHE, PRKACB, SRPX2, SCG2,
P4HA1, ETNPPL, GALNT1, PLCB1, MARCKSL1, ITM2C, PI3, LOXL2, STEAP1, FGFR3, CORO1A, CXCL8, F2RL1, GPX1, KRT5, DLGAP5, VCAM1, PLAUR, DNTT, UGT2B28, S100A8, FAM171A1, ID3, CYP4B1, CKLF,
HAT1, VSNL1, CXADR, CHEK2, SLC25A14, SPRY1, MRPL15, HEY1, C2CD2, PSD3, ATF3, RBBP4, SYK, CA2, INHBA, PRNP, LYPLA1, BCL11B, HOPX, EMP1, SEC61B, MRPS16, EIF5, FOXG1, ARG1,
ROBO1, OPHN1, CXCL5, THY1, CXCL12, RGS4, CBFB, CLEC11A, SNAP25, IMPA1, SERPINB2, S100A9, PEG3, KHDRBS3, GRAMD1C, GGH, RBP1, SIRT5, FABP5, RCAN1, ARHGEF10, BAMBI, RPP40, APOC2, HACD3,
MLF1, RGS1, CDCA4, CSRP2, PUF60, DCTPP1, FCGBP, HSD11B1, ANXA6, SELENOT, APOLD1, PLP1, IQGAP2, ECM1, CD52, AK4, SLC2A3, TMEM47, GSTO1, CLCA1, EPHA4, TOX, MT1F, DUSP6, CTNNA2,
GABRB1, PRKCQ, ACKR3, LAGE3, ADH5, HBEGF, SCAMP1, CYCS, LY6D, EGR3, TEX10, DNAJB6, BTG3, HMGCS2, CXCL14, IDH2, SDC2, MAFF, PRKCH, FABP1, SERINC5, PGK1, REEP5, ARHGDIB, ZNF91,
COX4I1, PMP2, EMP2, PCNA, PPP1R13B, PLK1, AUTS2, GINS2, RPS4Y1, SATB2, RUBCNL, FERMT1, DOK5, S100A2, TNFAIP3, CD34, PCP4, PLPBP, DAXX, NUP85, CXCL6, TSPAN5

Down-regulated or lower (245):
MMP2, OPN3, PEG10, CARD10, SFTPD, PDZK1IP1, CDC34, DEPP1, PCBP2, KCNS3, EFR3A, ADH1B, IGF2BP3, MAGED1, GSTT1, ASNS, RBCK1, IDO1, VAMP1, KAT2B, ACSL1, OBSL1, ZKSCAN1, MYLK, MICAL3,
CILP, UBE2Q1, TUBB2A, NRP1, SFTPB, COL4A5, DEGS1, ASL, NID2, FAXDC2, PLXNB2, EXT1, SLC25A1, ST13, TRIB3, COQ8A, CDC25B, MAN2B1, LPIN1, AMOTL2, PLCB3, JAG1, FADS3, HDAC5, PMP22,
SIGLEC1, SFRP1, PRSS8, SIDT2, PRTN3, IER5, GULP1, KANK1, SIX2, KLC2, TCTA, AOC3, CNOT4, OSBPL10, UCP2, ATP6V0E2, COL9A2, FOXM1, NUMA1, ANAPC2, CRYAB, REG3A, CITED2, ENPP2, MFGE8,
LAMB3, TENT4A, LAMA5, RRS1, HSPA8, TRIB2, ESYT1, CHST2, PNMA8A, APOD, NEUROD1, SEMA3C, KLF13, PSAP, LMOD1, CYP1A1, CD55, CTBP2, CREB3L2, DMPK, BAZ2A, CRISP3, PTP4A3, CHRDL1, SPP1,
REG1A, SLC7A7, EEF1A2, COL4A2, OS9, ERBB3, PLD3, CFD, IRS1, PKD2, COL15A1, SOCS1, KCTD12, AHNAK2, ITGBL1, HMG20B, PLA2G4A, SPATA20, AKR1C2, MEST, EFEMP1, ACTG2, AQP1, CDKN1C, AKR1B1,
TXNIP, CAPN1, NFE2, DVL1, CRYBG1, ST18, LAMA3, CXCL11, DENND1B, STEAP3, MYBL1, RNH1, ARHGAP29, CES2, NDNF, PDGFC, CIZ1, MINK1, ABCC3, KDM6A, RUBCN, PPL, LGALS3, NOTCH2, ARG2,
AMDHD2, LGR4, TENT5A, AKR1C1, MTCL1, G6PD, ASPN, CAVIN1, S100A6, DPP4, SLC4A2, SFTPC, LSM5, YME1L1, SMARCC2, FGG, SVIL, TGM2, CCN3, AKR1C3, SCGB1A1, BTG1, FAM117A, CFB, SERPINE2,
ADIPOQ, NUPR1, DHDDS, AZGP1, OAT, DCLK1, KLHDC10, APLP2, CYP1B1, IGHMBP2, MRPL9, HACD2, TXNRD1, CCL8, MYH11, NAV2, ADARB1, ZNF512B, LTBP3, NR3C1, DCN, BCAM, CPB1, CHN2, GALC,
PLA1A, LPCAT1, TSC2, FLNA, ACADVL, FRY, TIMP1, MLPH, GUSB, TGFB1, DIXDC1, PFN2, KRT18, ARL4A, TPSAB1, GPC3, PAFAH1B1, PRKCSH, RNF115, PCSK5, IARS2, HPN, SMG7, ITGA3, CADM1,
PKD1, RRAD, PLAAT3, CD36, GNAI1, SHC1, ORC1, ALDH1A1, STC1, MET, AMIGO2, SERTAD2, PACS2, S100A11, IL6, METRN, ZBTB16, POSTN, PSME4, MAST2
